Gene list: decitabine DB01262 human GSE29077 sample 2540
Species: Homo sapiens
Database: Enrichr library Drug Perturbations from GEO
Study: GSE29077
Set type: genes differentially expressed after treatment with a drug or compound
Resource: http://www.ncbi.nlm.nih.gov/geo/

Up-regulated or higher (300):
TES HINT1 COCH PFKP RPL23A RPS19 PRPSAP2 CD63 ATP5PD ATP5PB GNAS SNRNP27 UCP2 SCHIP1 CDKN1A RPS2 CAPNS1 SLC38A2 SUMO3 RPS11 RHOC VAMP7 SEC31B UQCRH DENND5A
ARF4 ATP6AP2 P3H2 RAB5IF DUSP14 MAPK6 RPS18 PLIN3 GBE1 RPLP0P6 RPL30 EIF4A3 ACTA2 NELFE CCNG1 VAMP8 ATP5MG FAU COX6A1 MRPL18 CSTB POMP RPS27L RPS15 RBM47
RPS5 NME1 GADD45A CD9 WSB2 TM7SF3 MRPS33 TP53I3 PSMA6 PCNP IER3 COPB2 SLC30A1 YBX1 MAGEA4 ARPC2 RPS20 FDXR PSAP UBA52 PFDN5 COQ10B RTRAF GABARAP MYL12B
TMEM258 YBX3 DYNLL1 PSMD2 BCAP31 RPLP0 KRT19 RHOF NDUFA3 TSG101 SNF8 CHCHD2 CHP1 MEA1 GPRC5A DDB2 AMZ2 SPCS1 LY6D PSMB1 STOM UBA1 NDUFAB1 ODC1 TUBB6
SERPINE2 ELOB JPT1 S100P SRGN ACTN4 RPLP2 UFC1 RAB1A RPL32 S100A10 IMPDH2 CYB5B GPD1L COX17 ALDH3A1 PSMD7 MXRA7 TOB1 ADI1 CIB1 ISCU GHITM ATP5MF NDUFS6
NDUFB1 ALDOA SPINT2 NDUFA13 NMB EMC7 LRRC59 PIGP ZNF706 HMGN3 SAT1 AP3S1 SEC31A S100A6 REXO2 SEC61B NDUFB5 MICU2 IER5 PARK7 MDH1 PTPRO PSMB3 RNF103 LITAF
VAPA COX6B1 NCOA4 RFX5 MLH1 MLF2 EIF3H HSPH1 LGALS3 RPL36A FHL2 PSMB7 SDHA BZW2 EEF1D DAZL MRPL33 SFN MOSPD1 CTSH COX5A ANXA4 CDIPT AQP3 PPP2CB
NPTN CIAO2B BBIP1 PSMB4 S100A2 ORMDL2 ADGRG6 ATP1B3 GABARAPL2 GNG5 SNRPD2 HLA-A YPEL5 EIF3F GLDC NOP10 TAX1BP3 LRP10 GTF2A2 F2RL1 POP4 MKNK2 TRIAP1 RAB6C PRR13
JUP RGPD8 PPM1D GCH1 RPS17 CFAP20 UGP2 PSMD8 PSMA4 UBB KRT81 TSPAN13 AP2S1 AHSA1 LXN SRP54 TMBIM6 BLVRB RAP1B ZMPSTE24 CDK2AP1 ANXA2 CCND3 CDK7 TAF10
LYRM1 MYL12A PDLIM1 FKBP1B ID2 CLU ENO3 HACD1 TRIP12 UFD1 SPANXB1 NDUFA8 LAPTM4B P4HA2 SPANXC UCHL3 S100A3 ARL8B NHERF1 TMEM131 PAPSS2 TSLIG3A COX5B MSN EPCAM
PSMA5 TMEM41B CST3 ANXA8 APOC1 NDUFB4 RPS12 COX7A2 BOLA2 CSTF3 COXFA4 DAP DDX47 TBCB TFPI2 TIMP1 MAGEA6 POP5 TSC22D1 EMP3 AKAP12 RPL7A LDHA NXT2 CTNNAL1
KCMF1 GPX2 TOMM7 CCDC90B DRAM1 TIGAR RPL41 SEM1 DSP VDAC2 IGFBP6 DKK1 B2M TM9SF2 RRAGA PNRC1 SLC25A3 TSPYL1 STAT3 FAS UQCRQ DYNLT1 KRT18 GPX1 MICALL1

Down-regulated or lower (300):
POLR2L, GINS2, SLC7A11, UBE2S, MLLT11, MAD2L1, ATRAID, G6PD, SERPINE1, RPS8, RRM2, SCD, TCEAL4, METTL5, EID1, MFF, EIF4A2, CEBPZ, PPA1, TXNRD1, NOP56, SET, H2AZ1, MCM2, AXL,
XPOT, AKR1B10, LUC7L3, ANP32A, ANXA1, HSP90AB1, NAMPT, ID3, EEF2, COTL1, HNRNPA1P10, TCEAL9, SYNCRIP, PRDX4, RPS4Y1, DKC1, CCT3, SUMO2, NAP1L1, RPL27, KIF18B, ACLY, LSM6, KPNA2, CCT6A,
TMSB4X, UBA2, SIK1, SERBP1, DEK, FABP5, MTERF3, MRPL58, EREG, JAK1, PRIM1, NUP153, TGFBI, NNMT, PCBP1, GCLC, ID1, FLNA, POLD2, MTHFD1, PON2, ASNS, DCTPP1, TDP2, RPL26,
CS, H3P6, TOP2B, GGCT, ANP32B, SRSF3, PTTG1, CNBP, RPL3, HSPA1B, DPY30, MPHOSPH10, FBL, KCTD3, SPP1, PALLD, UBE2E1, EIF5, CTPS1, CRYZ, PIR, DTL, HSPA8, MAGOHB, NAE1,
ANP32E, RPS26, MCM7, SLBP, TOMM6, EIF4G2, SMC3, TRIM16, HMGB2, PHB2, GNL3, PLS3, SSRP1, RFC4, NDUFB3, ORC6, SRSF2, FKBP3, AARS1, HNRNPA1L2, NAA50, IRAK1, IARS1, ACKR3, DHX15,
RPAP3, HNRNPDL, COL5A2, CHCHD3, TXN, WDR11, SNHG17, PFKFB3, MELK, CYCS, MORF4L1, SLC3A2, U2AF1, EEF1G, MRPL3, NT5C2, FZD2, RIOX2, CHORDC1, RPL28, MYC, RPL13AP6, MORF4L2, HNRNPR, UGDH,
LOC728825, RPS14P3, SYPL1, CBX3, AMOTL2, PMEPA1, KYNU, RPL7, HNRNPH2, PBK, ENO1, SHLD2, CTCFL, HSPD1, LACTB2, CYP24A1, NFE2L2, HSD17B11, DDX3X, IPO7, NUCLEOLIN, MCM10, HMOX1, AKR1C2, EIF4A1,
ICE2, MCM3, PRMT1, KLF10, EIF1AX, PSMC6, PTMA, AMIGO2, MTHFD2, PLCXD1, AKR1C3, IGFBP4, GTPBP8, ESF1, DBF4, NQO1, KIF11, LGR4, TIPIN, SSB, HSPE1, HSPA5, MRPL19, RAN, FAM216A,
RACGAP1, ME1, EIF3L, HNRNPK, PTGES3, LBH, RPL6, KTN1, YWHAQ, NME4, DDX1, HDGF, SLC7A5, LDHB, NUCKS1, RNF167, HSPA2, PSMC1, HNRNPA2B1, H1-0, TUBB, TRAM1, HACD3, IGFBP7, APEX1,
ZWINT, RPL5, SETP4, RSL24D1, MARS1, TOMM20, NOP53, ANXA2P2, ERH, OAZ1, TMEM126B, TMEM14B, HPRT1, WDR82, UBE2V2, HNRNPA1, GLO1, GCLM, IDH1, ATF4, XPO1, EIF1, HSPA1A, GCSHP5, HACD2,
UNG, HMGB1, ASPH, NACA4P, PGD, EEF1B2, DUT, MAP1B, BCLAF1, HNRNPA3, RPL22, ALDH1A1, CLNS1A, GINS1, BUB1B, YWHAZ, ERLIN1, MCM6, CD24, POLE3, PFN1, PSMG1, DHFR, POLR2I, GMNN,
ZNF146, MIR1244-3, AGPAT5, TOP2A, MORF4, MRPL15, TNPO1, MATR3, DNAJC9, PAICS, CTSL, NPM1, CCDC88A, RPL10A, HNRNPC, RTN4, SEC11A, TPM2, H4C3, RND3, TNS3, STX8, RAD21, VDAC1, GNG10
